Organism: Homo sapiens
Source: Harmonizome dataset CMAP Signatures of Differentially Expressed Genes for Small Molecules
Set type: small molecule perturbation
Association: gene-small molecule associations by differential expression of gene following small molecule perturbation
Measurement: gene expression by microarray

Increased expression (98):
ADGRB2, AHNAK2, ALS2CL, APC, APOL2, ARHGDIB, ASPH, ATP6V1C1, BAZ1B, BAZ2A, C19orf73, C1QTNF3, CACTIN, CCNO, CDKL3, CPTP, CTNNA1, DSCAM, ELK1, EML2, EPB41L5, ERAP1, ESR1, FADS3, FBXL2,
FGF6, FRMPD1, GDPD5, GRM8, HFE, IDI2-AS1, IFNA17, INO80D, INPP4A, ITSN1, JAKMIP2, KCTD13, KDM4B, KLHL25, LIF, LRRC37BP1, MAP1B, MAP2K7, MED16, MERTK, MICALL1, MICOS10P1, MIR622, MTERF4, NLRX1,
NNAT, NUFIP1, OSMR, PCNX1, PDK1, PIAS1, PLCB1, PMS2P3, POLDIP3, PRELID3A, PTN, RAB36, RAD54B, RGS10, RUNX1, SERHL2, SFXN3, SIVA1, SKIL, SLC22A13, SLC38A12, SLC68A1, SOCS2, SPPL2B, SPSB1,
SRCAP, STARD8, SUPT3H, TAF1, TAFAZZIN, TBC1D17, TFAP4, TIMM17A, TMEM80, TPST2, TRIM29, TTC23, UTP18, VN1R1, WNT6, YIPF2, ZBTB17, ZBTB25, ZIC3, ZKSCAN3, ZNF224, ZNF287, ZNF93

Decreased expression (99):
ABLIM3, ACTR8, AGO1, AIDA, ANKEF1, ANKRD40, ANKS1A, ANXA2P3, ASNSD1, BCL11B, BEX4, BIK, BLMH, C17orf75, C1orf159, CACNG4, CAMKMT, CARD8, CBX4, CCDC47, CEBPA, CEMIP2, CLUHP3, CYP2J2, DCAF6,
DHRS11, DNAJC3, EFHC1, EFHD2, ETAA1, FAM13B, FBXL15, FLRT3, FNBP1L, FPGS, H1-10, H2AC18, HIRA, INPP5E, IREB2, KBTBD4, KCNN4, KLF11, LGR4, LYPD1, MAFB, MCRS1, MED15, MKNK2, MT1H,
MUM1, MYL12A, NDST2, NECAB3, NOL6, NOTCH1, NPM3, NR1H2, NT5C, PDZRN3, PLA2G12A, PLPP2, PPP2R2D, PROS1, PSKH1, PYCR3, RAB11FIP1, RNASEL, RPS6KA4, RRP9, SLC17A5, SLC26A2, SLC27A6, STBD1, STK16,
SUPT5H, TANC2, TESK1, TMEM165, TMEM39A, TMOD3, TMUB2, TRAF5, TRIM66, TRPC4AP, TSC1, TTC31, TTF2, TUBA3D, UBQLN4, VPS54, ZDHHC18, ZFP69B, ZNF184, ZNF189, ZNF571, ZNF7, ZNF768, ZNF787

Gene list: rolipram-5330
